Organism: Homo sapiens
Source: Enrichr library LINCS L1000 Chem Pert
Set type: genes differentially expressed after treatment with a drug or compound
Resource: https://clue.io/

Up-regulated or higher (43):
ADH5, AP1M2, AP2S1, ARHGAP35, ARHGEF3, ATAD2, ATP6V0E1, ATXN2L, BCL2L14, C2CD5, CBLL1, CCL25, CCND1, CEP76, CTF1, CYP2W1, DLGAP4, EDA, EIF1AX, EPOR, FBXL12, GPD2, HLF, HLTF, HSD17B11,
HTR5A, IL27RA, JUN, MNAT1, NOSIP, OTUB1, PKP3, PPP2R5D, PTK2B, PTPN21, RBM15B, REEP4, SNCA, SOX11, TM4SF1, TRIM13, UBE2C, UBQLN2

Down-regulated or lower (19):
- AMDHD2 (amidohydrolase domain containing 2)
- APPBP2 (amyloid beta precursor protein binding protein 2)
- ATP8B4 (ATPase phospholipid transporting 8B4 (putative))
- CCND3 (cyclin D3)
- CDC16 (cell division cycle 16)
- CNOT4 (CCR4-NOT transcription complex subunit 4)
- COPB2 (coat protein complex I subunit beta 2)
- CYBRD1 (cytochrome b reductase 1)
- DDX3Y (DEAD-box helicase 3 Y-linked)
- GABRR2 (gamma-aminobutyric acid type A receptor subunit rho2)
- HOXD3 (homeobox D3)
- MELK (maternal embryonic leucine zipper kinase)
- NRIP3 (nuclear receptor interacting protein 3)
- OXCT1 (3-oxoacid CoA-transferase 1)
- PFKL (phosphofructokinase, liver type)
- PRMT8 (protein arginine methyltransferase 8)
- SCP2 (sterol carrier protein 2)
- SERPINA6 (serpin family A member 6)
- TSPAN3 (tetraspanin 3)

Gene list: CPC012 A375 6H-11k-629s-10.0
